Organism: Homo sapiens
Source: CM4AI KOLF21J CRISPRi Gene Perturbation Atlas, Harmonizome

Up-regulated genes (231):
AASDHPPT, ABCA13, ABCC2, ACOXL, ADGRE1, ADH1A, ADRA2A, ADRB2, ALPK2, APC2, ARHGEF15, ARL14EP, ARMCX2, ATAD3C, ATG4D, ATOH1, ATXN3, BCAN, BHLHE41, C11orf96, C1orf162, C5orf52, C6orf163, CATSPERZ, CAVIN4,
CCDC121, CCDC183, CCDC83, CCL5, CCR9, CD46, CD8A, CFAP410, CFAP73, CHADL, CHD5, CHRNA4, CLEC2L, CLEC4C, CLNK, COL4A4, CPED1, CRB1, CSTL1, CTRL, CX3CL1, CXCL13, CXCL16, DENND1C, DNAJB1,
DPRX, DUSP8, EEF1AKMT4, EP300, EPGN, EPHA5, EPX, ERGIC1, EVPLL, FCGBP, FCSK, FGF10, FGF7, FGR, FILIP1L, FNDC8, FRMD5, FTCD, GAB4, GARIN1A, GBGT1, GDA, GDPD4, GET4, GFI1B,
GIMAP2, GIPC3, GPR68, GRHL3, GSC2, GTSF1, GUCY2F, HAMP, HBM, HCST, HEATR9, HPD, HSPA12B, HTR1E, IAH1, IDO1, IFI35, IFITM10, IGFBP3, IL1R2, IL31RA, IRF8, ITGBL1, ITLN2, JAKMIP1,
JAML, JPH2, KCNA6, KCNK7, KCNS1, KLHL31, KLHL34, KMO, KRT86, LAIR1, LDLRAD2, LOC124901449, LOC124906892, LRRC24, LRRK2, MAS1, MAST2, MBOAT4, MDK, MEGF9, MIEF2, MLC1, MMP3, MRLN, MYF5,
MYH13, MYL7, MYOG, NAT16, NBPF19, NKX1-2, NLRP4, NOBOX, NOXRED1, NPIPA5, NPIPA6, NPIPB9, NR1H4, NR4A2, NRF1, NTN5, NTSR1, NUDT18, OOSP1, OR2A5, OR52A1, PAK1IP1, PANO1, PAX7, PCP4L1,
PDE6C, PENK, PGA3, PHYH, PHYHIPL, PPP1R3D, PRR15, PRR18, PRRT1B, PSD4, PSMB3, PSORS1C1, PTPRQ, PXT1, RAD21L1, RASGEF1C, RASGRF1, RASL10A, RGPD4, RGS2, RGSL1, RORC, RSPH6A, SCGB3A1, SERPINB4,
SHD, SHOX2, SIN3B, SIX1, SLC12A3, SLC13A5, SLC22A14, SLC22A24, SLC25A41, SLC30A2, SLC5A1, SLC67A1, SLC6A18, SLC6A3, SLX1B, SNORC, SNX6, SOX30, SPACDR, SPHKAP, SPRY3, ST8SIA4, STAB1, SWSAP1, SYCP2,
TENT5C, TEX29, TLDC2, TM4SF20, TMEM129, TMEM255A, TMEM54, TMEM89, TMPPE, TMPRSS9, TMX1, TNC, TNFSF13, TNN, TP53INP2, TP73, TPD52L1, UBE2J2, USP14, USP26, USP29, UXS1, VSTM1, VWC2, WNT2,
YIPF5, ZC3H11C, ZNF280C, ZNF397, ZNF469, ZNF630

Silenced gene: EEF1E1
